Organism: Homo sapiens
Source: Enrichr library Proteomics Drug Atlas 2023
Set type: proteins whose abundance changes after treatment with a compound
Resource: https://www.nature.com/articles/s41587-022-01539-0

Up-regulated or higher (147):
ABCB4, ABHD2, ABRAXAS1, ABTB2, ANKRD39, ANTXR2, APOB, ARHGAP44, ARHGEF10L, ARID5B, ARL13B, ATP13A2, AXIN2, B4GALT2, BAIAP2, BMP4, BORA, BORCS7, CARD10, CCDC18, CCN3, CCNE2, CD63, CEMIP, CEMIP2,
CERCAM, CGNL1, COMMD3, COMMD6, COX6B1, CTSV, CTTNBP2, CYB5A, CYP24A1, DNAH5, DNM1, DOLPP1, DUSP6, ENC1, ERCC6L2, FAM111B, FBXO42, FDFT1, FRMD6, FRS2, FZD1, GATC, GLI2, GPSM2, GREB1L,
GTSF1, GUCD1, H3-3A, H3C1, HES1, HIKESHI, HMGCR, HOXB9, IDI1, IFI30, IFITM3, IGSF3, ISCA2, ITGB3BP, JADE1, KLF13, KLF4, LAPTM4A, LIPE, LRP12, LRRC45, LYRM1, LZTS1, MAGEF1, MANEAL,
MISP3, MLLT3, MMACHC, MORC4, MPZL2, MSH5, MT1F, MT2A, MTSS2, N4BP3, NAB1, NEIL3, NES, NHEJ1, NIN, NOS1AP, NRP1, OBSL1, PCSK9, PDE3B, PHLPP1, PIMREG, PLCB4, PLCL2, POLR2I,
PPM1L, PROSER3, PSMB9, RASGRP2, RASSF7, RELT, RHOBTB3, ROR1, RUNX2, S100A2, SAYSD1, SEL1L3, SERPINE1, SGK3, SHANK2, SHC4, SLC49A4, SLC6A17, SNTB1, SORBS1, SQLE, STARD4, SZT2, TMEM179B, TMEM200A,
TNNI3, TNS3, TP73, TPM1, TSKU, TSLIG1, TSPAN3, TTC7A, TTLL4, TTPA, TWSG1, UBE2C, UBE2R2, VDR, XRCC2, ZFP1, ZNF124, ZNF324, ZNF446, ZNF451, ZNF652, ZSCAN25

Down-regulated or lower (145):
- CD320 (CD320 molecule)
- TUBB4A (tubulin beta 4A class IVa)
- GPATCH2L (G-patch domain containing 2 like)
- ACTN4 (actinin alpha 4)
- MDP1 (magnesium dependent phosphatase 1)
- CHST7 (carbohydrate sulfotransferase 7)
- SLC6A8 (solute carrier family 6 member 8)
- MIIP (migration and invasion inhibitory protein)
- NOP10 (NOP10 ribonucleoprotein)
- MITD1 (microtubule interacting and trafficking domain containing 1)
- LMF2 (lipase maturation factor 2)
- EREG (epiregulin)
- ZNF414 (zinc finger protein 414)
- SUPT4H1 (SPT4 homolog, DSIF elongation factor subunit)
- KDM6A (lysine demethylase 6A)
- PSIP1 (PC4 and SRSF1 interacting protein 1)
- DNAJB14 (DnaJ heat shock protein family (Hsp40) member B14)
- ATXN1L (ataxin 1 like)
- DNAJB12 (DnaJ heat shock protein family (Hsp40) member B12)
- NAA80 (N-alpha-acetyltransferase 80, NatH catalytic subunit)
- TFPI (tissue factor pathway inhibitor)
- NDUFA11 (NADH:ubiquinone oxidoreductase subunit A11)
- NGFR (nerve growth factor receptor)
- RANBP17 (RAN binding protein 17)
- VWA5A (von Willebrand factor A domain containing 5A)
- BCL7B (BAF chromatin remodeling complex subunit BCL7B)
- RABEP2 (rabaptin, RAB GTPase binding effector protein 2)
- ZNF721 (zinc finger protein 721)
- HS3ST1 (heparan sulfate-glucosamine 3-sulfotransferase 1)
- MRPS14 (mitochondrial ribosomal protein S14)
- SH2D5 (SH2 domain containing 5)
- ARHGEF6 (Rac/Cdc42 guanine nucleotide exchange factor 6)
- PLEKHA3 (pleckstrin homology domain containing A3)
- PLEKHB1 (pleckstrin homology domain containing B1)
- MR1 (major histocompatibility complex, class I-related)
- BCO2 (beta-carotene oxygenase 2)
- GAS2L1 (growth arrest specific 2 like 1)
- SAT2 (spermidine/spermine N1-acetyltransferase family member 2)
- ADSS1 (adenylosuccinate synthase 1)
- ITFG2 (integrin alpha FG-GAP repeat containing 2)
- SPAG5 (sperm associated antigen 5)
- AKAP12 (A-kinase anchoring protein 12)
- ALG8 (ALG8 alpha-1,3-glucosyltransferase)
- CFAP57 (cilia and flagella associated protein 57)
- MAPKBP1 (mitogen-activated protein kinase binding protein 1)
- TRIM62 (tripartite motif containing 62)
- LRFN3 (leucine rich repeat and fibronectin type III domain containing 3)
- METTL8 (methyltransferase 8, tRNA N3-cytidine)
- MSRA (methionine sulfoxide reductase A)
- NUDT14 (nudix hydrolase 14)
- TFR2 (transferrin receptor 2)
- EMC3 (ER membrane protein complex subunit 3)
- PLEKHH2 (pleckstrin homology, MyTH4 and FERM domain containing H2)
- SLC25A21 (solute carrier family 25 member 21)
- NOVA1 (NOVA alternative splicing regulator 1)
- HRH1 (histamine receptor H1)
- ATXN2 (ataxin 2)
- AZGP1 (alpha-2-glycoprotein 1, zinc-binding)
- ERRFI1 (ERBB receptor feedback inhibitor 1)
- CBR3 (carbonyl reductase 3)
- GPR179 (G protein-coupled receptor 179)
- NCKAP5L (NCK associated protein 5 like)
- FBXL20 (F-box and leucine rich repeat protein 20)
- CCDC127 (coiled-coil domain containing 127)
- RAD51B (RAD51 paralog B)
- SLC17A5 (solute carrier family 17 member 5)
- TMEM186 (transmembrane protein 186)
- POFUT3 (protein O-fucosyltransferase 3)
- KDELR3 (KDEL endoplasmic reticulum protein retention receptor 3)
- ACVR2A (activin A receptor type 2A)
- KPTN (kaptin, actin binding protein)
- TIAM2 (TIAM Rac1 associated GEF 2)
- RUSC2 (RUN and SH3 domain containing 2)
- C1QTNF3 (C1q and TNF related 3)
- KIAA0232 (KIAA0232)
- SLC38A2 (solute carrier family 38 member 2)
- TTC17 (tetratricopeptide repeat domain 17)
- TEX15 (testis expressed 15, meiosis and synapsis associated)
- CECR2 (CECR2 histone acetyl-lysine reader)
- TKT (transketolase)
- MATR3 (matrin 3)
- IER5L (immediate early response 5 like)
- JAK3 (Janus kinase 3)
- ARHGAP23 (Rho GTPase activating protein 23)
- CAMLG (calcium modulating ligand)
- ZNF689 (zinc finger protein 689)
- MOB2 (MOB kinase activator 2)
- JMJD4 (jumonji domain containing 4)
- FAM133A (family with sequence similarity 133 member A)
- ABHD13 (abhydrolase domain containing 13)
- TWNK (twinkle mtDNA helicase)
- NDUFAF6 (NADH:ubiquinone oxidoreductase complex assembly factor 6)
- TRERF1 (transcriptional regulating factor 1)
- RNF126 (ring finger protein 126)
- SNAP91 (synaptosome associated protein 91)
- PLAUR (plasminogen activator, urokinase receptor)
- TK2 (thymidine kinase 2)
- XYLT2 (xylosyltransferase 2)
- HSPG2 (heparan sulfate proteoglycan 2)
- YBX3 (Y-box binding protein 3)
- CIC (capicua transcriptional repressor)
- ZNF436 (zinc finger protein 436)
- NR1D2 (nuclear receptor subfamily 1 group D member 2)
- CMC4 (C-X9-C motif containing 4)
- CPN1 (carboxypeptidase N subunit 1)
- MRM3 (mitochondrial rRNA methyltransferase 3)
- ZNF771 (zinc finger protein 771)
- RUBCN (rubicon autophagy regulator)
- SEMA3B (semaphorin 3B)
- ABHD18 (abhydrolase domain containing 18)
- ONECUT2 (one cut homeobox 2)
- KNSTRN (kinetochore localized astrin (SPAG5) binding protein)
- GNAI1 (G protein subunit alpha i1)
- UBXN8 (UBX domain protein 8)
- YIPF4 (Yip1 domain family member 4)
- DCBLD1 (discoidin, CUB and LCCL domain containing 1)
- NECTIN3 (nectin cell adhesion molecule 3)
- TRMT2B (tRNA methyltransferase 2B)
- HNRNPU (heterogeneous nuclear ribonucleoprotein U)
- UBTD2 (ubiquitin domain containing 2)
- TNFRSF6B (TNF receptor superfamily member 6b)
- TNFAIP1 (TNF alpha induced protein 1)
- MSLN (mesothelin)
- CNST (consortin, connexin sorting protein)
- IFT70B (intraflagellar transport 70B)
- ZC3H12A (zinc finger CCCH-type containing 12A)
- PIGH (phosphatidylinositol glycan anchor biosynthesis class H)
- SPTA1 (spectrin alpha, erythrocytic 1)
- ATP6V1F (ATPase H+ transporting V1 subunit F)
- FLNA (filamin A)
- IMMT (inner membrane mitochondrial protein)
- NME6 (NME/NM23 nucleoside diphosphate kinase 6)
- MMAA (metabolism of cobalamin associated A)
- GXYLT1 (glucoside xylosyltransferase 1)
- TEP1 (telomerase associated protein 1)
- PIWIL2 (piwi like RNA-mediated gene silencing 2)
- PROSER1 (proline and serine rich 1)
- TTC9C (tetratricopeptide repeat domain 9C)
- TFB2M (transcription factor B2, mitochondrial)
- BOK (BCL2 family apoptosis regulator BOK)
- CEBPZOS (CEBPZ opposite strand)
- CDON (cell adhesion associated, oncogene regulated)
- IRS1 (insulin receptor substrate 1)
- ICAM5 (intercellular adhesion molecule 5)
- UNC93B1 (unc-93B1 regulator of TLR signaling)

Set: EPZ-6438
